Set: Nod2 Small intestine Knockout GSE76504
Species: Mus musculus
Database: Enrichr library RNA-Seq Disease Gene and Drug Signatures from GEO
Study: GSE76504
Set type: genes differentially expressed between conditions of a GEO RNA-seq study
Resource: http://www.ncbi.nlm.nih.gov/geo/

Up-regulated or higher (498):
Ly6m, 2900026A02Rik, Bnip5, Bkgd, Creb5, Coxfa4l3, Abhd12, Abhd17a, Abhd2, Abhd3, Acbd4, Ace, Ace2, Aco2, Acsf2, Acsl5, Acss1, Actb, Actg2, Actn4, Ada, Adcy6, Aff1, Ago2, Agpat2,
Agrn, Ahcyl2, Akap13, Aldh4a1, Aldoa, Alpi, Ang4, Ank3, Ano7, Anpep, Anxa11, Aplp1, Apoa1, Apoa4, Apob, Apobec3, Apol10a, App, Aqp7, Arf3, Arid1a, Asah2, Atf3, Atg2a, Atp1a1,
Atp1b1, Atp2a3, Atp5f1d, Atxn1, AU040320, Avil, Azin1, B4galnt1, B4galt1, B4galt5, B4galt6, Baz2a, Bptf, Brd4, Brpf3, Bst1, Btg2, Btnl5-ps, Cracd, Nhsl3, Ca4, Camk2b, Camsap3, Camta2, Capn1,
Capn13, Castor2, Casz1, Cbl, Ccdc107, Ccng2, Cd24a, Cd47, Cd55, Cd74, Cdh1, Cdhr2, Cdhr5, Cdkn1a, Ceacam1, Ceacam18, Cep85, Ces2c, Chd9, Chdh, Cic, Cideb, Ckmt1, Clca4a, Clca4b,
Cldn15, Cldn4, Cldn7, Clmn, Clps, Cmip, Cnot12, Mcpt1, Cs, Csk, Ctdsp2, Cx3cl1, Cycs, Dclk1, Defa31, Defa2, Defa17, Defa23, Defa24, Des, Dgka, Dgkd, Dhcr24, Diaph1, Dmbt1,
Dmpk, Dnah8, Dock5, Dop1b, Dot1l, Dpp4, Dsg2, Dsp, Dtx3l, Duox2, Duoxa2, Dusp6, Dync1h1, Eeig1, Efnb1, Egln3, Eif1, Eif4h, Elf3, Elf4, Endod1, Eno1, Entpd7, Ep300, Epha2,
Epn1, Erbb2, Erbb3, Erdr1x, Espn, Esrra, Etv3, Evpl, Fam234a, Fat1, Fgf15, Flnb, Fmo5, Fn1, Fosl2, Fryl, Fth1, Furin, Fut2, Gan, Gapdh, Gclm, Gda, Ggt1, Glce,
Kpna2rt, Defa30, Hectd4, Gm17131, Mtrnr2l7, Defa36, Gm28439, Gm28635, Gm28661, Gm38356, Zbed6, Gm45038, Defa43, Gm9843, Gna11, Gnb1, Got1, Gpa33, Gpd1, Gpd2, Gprc5a, Gpt, Gpx2, Gsdmc2, Gsdmc3,
Gsdmc4, Gsdmcl2, Gse1, Gsr, Gtf3c1, H2-Aa, H2-Ab1, H2-D1, H2-Eb1, H2-Q1, H2-Q2, H4c12, Hck, Helz2, Hipk2, Hnrnpul2, Hsd17b11, Ifi27l2b, Ifngr2, Ifrd1, Igsf9, Il1rl1, Inpp5j, Insig2, Iqgap2,
Irag2, Irf7, Irs2, Itga3, Itgb4, Itln1, Itpr2, Itpr3, Jun, Jund, Kalrn, Kctd12, Kdm5c, Kdm6b, Klf13, Klf4, Kmt2b, Kmt2d, Krt20, Lama3, Lars2, Lasp1, Ldha, Letm1, Lgals3,
Lmtk2, Lpcat3, Lpgat1, Lpin2, Lratd1, Lrp1, Lrp10, Lrp5, Lyz1, Maf, Map4, Mapk1ip1l, Mapk3, Marcksl1, Mark2, Mdh1, Mdh2, Me1, Me3, Mgat4b, Mideas, Midn, Miga1, Miga2, Mlph,
Mlxip, Mme, Mmp15, Mptx2, mt-Atp6, mt-Co1, mt-Co2, mt-Co3, mt-Cytb, mt-Nd1, mt-Nd2, mt-Nd4, mt-Nd5, mt-Nd6, Mtmr11, Mttp, Muc2, Muc17, Muc3a, Mxd1, Myh14, Myh9, Myl9, Myo15b, Myo18a, Myo1d,
Myo7b, Naaa, Naaladl1, Nadk, Nav2, Ncstn, Nherf1, Nhsl1, Nnt, Noct, Nol4l, Nos2, Npc1l1, Nt5e, Oasl1, Ogdh, Pabpc1, Palld, Pam, Parp14, Parp4, Pcdh1, Pck1, Pcsk5, Pdcd6ip,
Sis, Pdk2, Pfkfb4, Pgap6, Pgd, Phlpp2, Gpi1, Pigr, Pik3c2b, Pik3r5, Pim1, Pklr, Pkm, Pla2g4c, Plec, Plekha6, Plekha7, Plekhm1, Pls1, Plxnb2, Pnliprp2, Pnrc1, Pof1b, Polr2a, Ppard,
Ppp1r15b, Prap1, Prlr, Prr13, Prrc2a, Prss30, Ptprd, Ptprf, Ptprh, Rab11fip1, Raph1, Rasa4, Rbm47, Rbp2, Reg4, Rere, Rfk, Rgs5, Rhob, Rnasel, Rnf10, Rnf44, Rtn3, Saa1, Sack1e,
Sack1h, Sash1, Sec24a, Secisbp2l, Sectm1b, Selenop, Sema4b, Sema4g, Serpinb1a, Setd1b, Sfn, Sgk1, Sh2d7, Shroom3, Sidt2, Sipa1l3, Slc12a7, Slc13a1, Slc13a2, Slc16a10, Slc16a3, Slc1a1, Slc25a15, Slc25a22, Slc25a48,
Slc26a6, Slc27a4, Slc28a1, Slc28a2, Slc2a2, Slc30a1, Slc30a10, Slc31a1, Slc34a2, Slc35d1, Slc35e2, Slc37a1, Slc39a4, Slc39a9, Slc43a2, Slc4a2, Slc4a4, Slc52a3, Slc5a1, Slc6a19, Slc6a8, Slc7a15, Slc7a9, Slc9a2, Smad7,
Smpd3, Sord, Spen, Spint2, Sprr2a1, Sprr2a2, Sprr2a3, Srcap, Srebf2, Srrm2, Srxn1, St14, St3gal4, Stk10, Strip2, Susd2, Synm, Synpo2, Syt12, Tapbp, Tbc1d9, Tbx3, Tcf7l2, Tep1, Tet3,
Tgfbi, Tkfc, Tlnrd1, Tm6sf2, Tmbim1, Tmc4, Tmcc3, Tmem131, Tmem181b-ps, Tmem245, Tmem38b, Tmsb4x, Tnfrsf21, Tnrc18, Tns1, Tns4, Tpcn1, Trak1, Treh, Trim25, Trp53inp2, Trpm4, Trpm5, Tsc22d4, Tspan3,
Ttyh3, Txnrd1, Ubc, Ube4b, Ubr4, Ucp2, Unc5b, Usf3, Vdr, Vil1, Vnn1, Wasf2, Wdfy1, Wipf2, Wwc1, Xdh, Ywhaz, Zbtb7a, Zbtb7b, Zfp36, Zfp703, Zmiz1

Down-regulated or lower (498):
Tuba1b, Xbp1, Yme1l1, Pten, Calm1, Col4a1, Hmgb1, Rpl13a, Bpnt2, Csde1, Ube3a, Fbp2, Bche, Rpl27a, Cdv3, Kif5b, Chgb, Slc35f5, Rpl23a-ps3, Rpl23a, Ifngr1, Rps14, Lmo7, Mep1a, Hsp90b1, Srsf1,
Rpl9, Etnk1, Rps23, Slc25a24, H3f3a, Eif2s3x, Huwe1, Cyp51, Dnajc5, Tmem59, Mlec, Atrx, Hnrnph1, Plbd1, Cab39, Kpna2, H1f0, Xpo1, Arl6ip1, Rps28, Gnai3, Defa20, Rps17, Acaca, Rps27,
Scin, Scd2, Rpl35a, Copa, Wdr1, Add3, Aoc1, Pik3r1, Naip6, Cldn2, Tpt1, Pdxdc1, Tpm3, Rnase4, Rplp1, Eps8, Col6a1, Rps29, Slc26a3, Rpl29, Mapk1, S100a10, Abcb1a, Lamb1, Nedd4,
Rpl24, Itgb1, Chp1, Eif4g1, Nars1, Sec61a1, Fau, Slc12a2, Rpl10, Usp9x, Hdlbp, Hnrnpa2b1, Slc38a6, Mpnd, Ssr3, Nopchap1, Eef1b2, Ctnnb1, Ddost, Rpl41, Tmpo, Tpr, Hspa9, Tgoln1, Zfp207,
Rpl6, Tubb5, Rps15, Tcp1, Dhx15, Kpnb1, Muc13, Mgst1, Rps20, Sparcl1, Mal2, Ivns1abp, Rps6, Syncrip, Pgrmc1, Wls, Trpm7, Cat, Tubb4b, Son, Matr3, Top2b, Picalm, Clca3b, Tmed2,
Gsdme, Sdcbp, Serbp1, Rpl31, Col6a2, Rplp0, Iqgap1, Guca2b, Tkt, Ddx5, Col6a4, Rps11, Col3a1, Dmxl1, Igkv8-28, B2m, Gdi2, Rpl14, Tax1bp1, Rpl7a, Ctsb, Txnip, Actr3, Atp5f1a, Bclaf1,
Postn, Rps3, Krt19, Cndp2, S100a6, Sptbn1, Gabarap, Ctnna1, Rps27a, Cd2ap, Rpsa-ps10, Rpl26, Nr3c1, Snx5, Copb1, Hsp90aa1, Sult1d1, Pmp22, Ftl1, Sf3b1, Rpl3, Eef1a1, Ube2d3, Nudt4, Cct5,
Sparc, Rps7-ps3, Gm28438, Akr1c19, H3f3b, Col1a1, Sp3, Atp5f1c, Me2, Serinc3, Nktr, Ppia, Rrbp1, Tmigd1, Mep1b, Itpripl2, Aqp1, Pkn2, Reg3b, Rpl7, Oat, Prpf8, Calm3, Enpep, Uggt1,
Odc1, Smarca5, Ocln, Klk1, Cd164, Naca, Bzw1, Lypla1, Clca1, Clec2h, Erbin, Atf4, Lgals4, Smim24, Tfrc, Col1a2, Papss1, Maoa, H2az1, Gvin5, Mgat4c, Rpl38, Cubn, Esyt2, Larp4,
Ptp4a1, Cxadr, Ldlr, Serpinb6a, Gm28437, Hnrnpu, Tm9sf3, Rpn2, Eif4a2, Gm21769, Rpl18a, Rpl15, Rpl35rt, Nbeal1, Hnrnpab, Atp5f1b, Lypd8, Eif3e, Gm29216, Myh11, Hspa8, Cltc, Vcp, Slc44a1, Lbr,
Defa32, Rpl10a, Btf3, Rps15a, Acta2, Txndc5, Stag2, Golm1, Idi1, Magt1, Agr2, Rpl37a, Hmcn2, Lgals2, Lmna, Adamdec1, Hpgd, Gvin-ps3, Ppp1r12a, Srsf2, Tram1, Dnajc3, Ddx3x, Rpl21, Tmbim6,
Rpl11, Csnk1a1, Rpl23, Cyp4b1, Phgr1, Gsn, Slc25a5, Hnrnpf, Cdh17, Lamp2, Anxa2, Cfl1, Tpd52, Hmgcs1, Insig1, Suox, Akr1a1, Rps18, Cnbp, Tff3, Enpp7, Tra2b, Rps25, Slc25a36, Actg1,
Cdc42, Tm9sf2, Lad1, Uqcrc2, Pdgfra, Hspd1, Ipmk, Scd1, Gm21092, Rpl19, Calr, Tppp, Caprin1, Btaf1, Fgl2, Cul1, Clic5, Ccl6, Rps10, Gfpt1, Fcgbp, Xpnpep2, Ddb1, Ppp2ca, Uba52,
Rpl32, Rps8, Eif4b, Rps9, Plb1, Gm1123, Lct, Calm2, Trpm6, Acly, Ca3, Rps16, Coxfa4, Aldh1b1, Hhip, Slc6a20a, Capza2, Hnf4g, Ipo7, Wapl, Guca2a, Gucy2c, Hnrnpk, Flna, Rpl36a,
Psap, Vps35, Ccnd2, Lamp1, Rpl34, Dst, Pank3, Rps13, Eif3a, Cyp4v3, Tnxb, Scp2, Malrd1, Tcn2, Stt3b, Gcnt3, Rpsa, Sptlc2, Plac8, Pds5a, Pdha1, Itm2b, Abcg2, Fasn, Birc6,
Lrrc58, Tnc, Fam151a, Hexb, Rpl4, Eif4a1, Plscr1, Glud1, Ugt2b34, Hspa4, Rpl30, Igkc, Ptprj, Ybx1, Mgam, Rpn1, Tm4sf20, Hspa5, Adgrg7, Sec23a, Myo6, Atp13a3, Erap1, Neu1, Ptma,
Copb2, Nucks1, Npm1, Rbm39, Ssr1, Bmp3, Purb, Slc51a, Reg3g, Cers6, Eif3c, Mt1, Rack1, Pik3c2a, Gls, Rps24, Tspan8, Rpl8, Ighv1-9, Aldh1a1, Msmo1, Calu, Gm10275, Cps1, Abcd3,
Rpl39, Rps19, Mgat4a, Top2a, Olfm4, Ywhaq, Ccl25, Macf1, Dstn, Eprs1, Rpl18, Gm15500, Rps2, Col12a1, Coro2a, Rps26, Nucleolin, Stt3a, Arcn1, Atp8b1, Srsf5, Abcg5, Ahnak, Epcam, Anxa4,
Arhgap5, Serp1, Rps12-ps3, Mtch2, Fabp6, Rpl13, Rps4x, Slc15a1, Csrp1, Tpm1, Rbm3, Eef2, Srsf3, Jchain, Stk17b, Myl12b, Dcn, Tmem72, Gm16867, Tmed7, Ptbp3, Phip, Hsp90ab1, Mbnl1, Ranbp2,
P4hb, Tm4sf4, Canx, Ces2e, Krt8, Rpl17, Reg3a, Hmgcr, Zfp638, Zg16, Rps5, Rpl22, Eef1g, Apoe, Anxa13, Rps3a1, Igha, Ide, Adk, Mki67, Col6a3, Pdia3
